Gene set: CPC012 A549 6H-ossk 647368-10.0
Species: Homo sapiens
Database: Enrichr library LINCS L1000 Chem Pert
Set type: genes differentially expressed after treatment with a drug or compound
Resource: https://clue.io/

Up-regulated or higher (77):
AFF1, APOE, ARHGAP33, ARHGAP35, ATP6V0A2, ATXN2L, BCL7C, BRD3OS, C1orf54, C5, CACNB2, CALD1, CAPRIN1, CCKBR, CLEC16A, CPD, DICER1, DUT, EDA2R, EI24, EN1, FBXL12, FKBP1A, FOXC2, FOXN1,
GTF2E2, H2BC4, HSPA1L, HSPH1, HUNK, HUS1, IFNGR1, IFT122, IGHM, IRF5, ITCH, KAT7, KCND3, KDM3A, KERA, KIF18B, KLHL9, KNG1, LIMCH1, MARS1, MELK, NEU2, NPAS1, NPM1, NRXN2,
OGT, P4HA2, P4HTM, PAGR1, PAN2, PATJ, PKLR, PLXDC1, PLXNA1, PPFIBP2, PPIA, PRR14, PRX, PSG3, PTK2B, RFPL2, RFX1, RPA1, RPL18, SMYD3, SPINK2, SYNRG, TRAM2, WASHC3, WNT7A,
WSB2, XK

Down-regulated or lower (64):
- ACHE (acetylcholinesterase (Yt blood group))
- ACSBG1 (acyl-CoA synthetase bubblegum family member 1)
- ADM (adrenomedullin)
- AHNAK (AHNAK nucleoprotein)
- AKT3 (AKT serine/threonine kinase 3)
- ANGPT2 (angiopoietin 2)
- AP1M2 (adaptor related protein complex 1 subunit mu 2)
- APBB2 (amyloid beta precursor protein binding family B member 2)
- AQP1 (aquaporin 1 (Colton blood group))
- ARPC2 (actin related protein 2/3 complex subunit 2)
- ARPP19 (cAMP regulated phosphoprotein 19)
- ARTN (artemin)
- ASIC2 (acid sensing ion channel subunit 2)
- ATG9A (autophagy related 9A)
- ATP5PO (ATP synthase peripheral stalk subunit OSCP)
- ATP6V1D (ATPase H+ transporting V1 subunit D)
- B3GALT1 (beta-1,3-galactosyltransferase 1)
- BLOC1S1 (biogenesis of lysosomal organelles complex 1 subunit 1)
- BRF2 (BRF2 general transcription factor IIIB subunit)
- CACNB1 (calcium voltage-gated channel auxiliary subunit beta 1)
- CAPN2 (calpain 2)
- CAPN9 (calpain 9)
- CASKIN2 (CASK interacting protein 2)
- CCDC33 (coiled-coil domain containing 33)
- CCDC40 (coiled-coil domain 40 molecular ruler complex subunit)
- CCL19 (C-C motif chemokine ligand 19)
- CCL5 (C-C motif chemokine ligand 5)
- CD209 (CD209 molecule)
- CENPM (centromere protein M)
- CENPS (centromere protein S)
- CEP83 (centrosomal protein 83)
- CHN2 (chimerin 2)
- COPB2 (coat protein complex I subunit beta 2)
- CREB1 (cAMP responsive element binding protein 1)
- CRYGA (crystallin gamma A)
- CRYGC (crystallin gamma C)
- CYLD (CYLD lysine 63 deubiquitinase)
- DCP1A (decapping mRNA 1A)
- DCPS (decapping enzyme, scavenger)
- DDR1 (discoidin domain receptor tyrosine kinase 1)
- DHRS12 (dehydrogenase/reductase 12)
- DLK2 (delta like non-canonical Notch ligand 2)
- DOCK9 (dedicator of cytokinesis 9)
- DPY19L4 (dpy-19 like 4)
- EHD1 (EH domain containing 1)
- EHMT1 (euchromatic histone lysine methyltransferase 1)
- EIF1AX (eukaryotic translation initiation factor 1A X-linked)
- ERAP1 (endoplasmic reticulum aminopeptidase 1)
- ETV5 (ETS variant transcription factor 5)
- GPATCH8 (G-patch domain containing 8)
- HCN2 (hyperpolarization activated cyclic nucleotide gated potassium and sodium channel 2)
- HESX1 (HESX homeobox 1)
- HLA-DRA (major histocompatibility complex, class II, DR alpha)
- ITGAE (integrin subunit alpha E)
- KIAA0753 (KIAA0753)
- LINC01565 (long independently transcribed non-coding RNA 1565)
- PHKB (phosphorylase kinase regulatory subunit beta)
- PLA2G15 (phospholipase A2 group XV)
- PPIG (peptidylprolyl isomerase G)
- PRKAR1B (protein kinase cAMP-dependent type I regulatory subunit beta)
- PUM2 (pumilio RNA binding family member 2)
- SKP1 (S-phase kinase associated protein 1)
- STK25 (serine/threonine kinase 25)
- TMEM230 (transmembrane protein 230)
